CB-15-RU50_1uM
Homo sapiens, Harmonizome dataset NIBR DRUG-seq U2OS MoA Box Gene Expression Profiles

Dose=1uM, 2-[4-(2-{[5-(4-Chlorophenyl)-2-furoyl]amino}ethyl)phenoxy]-2-methylpropanoic acid (Novartis, 1208294)

Link: https://pubchem.ncbi.nlm.nih.gov/compound/1208294
Set type: drug perturbation
Association: gene-drug perturbation associations by differential expression of gene following drug perturbation
Measurement: gene expression by RNA-seq

Increased expression (7):
RPS15, NCAPD2, RPS9, ALDH7A1, RHOG, ECH1, TIMM17A

Decreased expression (13):
MORN2, CDYL, SYNGAP1, TXNRD1, SNUPN, C15orf40, ZNF516, CCDC97, LARP6, IL11, GPSM2, BICRA, DAXX
